Set: GPR101 knockdown 96h HCC515
Species: Homo sapiens
Database: Enrichr library L1000 Kinase and GPCR Perturbations
Set type: genes differentially expressed after knockdown, knockout, mutation or overexpression of the named gene
Resource: https://clue.io/

Up-regulated or higher (300):
ABCC10, ABCF1, ACOX2, ACTA2, ACTB, ACTL7A, ADAM5, ADORA1, AGBL3, AKIP1, ARHGAP35, ARMH3, ARR3, ARRB1, ARSF, ASF1B, ASGR2, ASPA, ATP5F1A, ATP5IF1, BARX2, BICDL1, BIRC7, BPY2, BTRC,
C1orf115, C2CD2L, CACNA1G, CACNA1H, CACNA2D3, CBL, CCDC85B, CD19, CD44, CDK10, CDON, CFAP74, CFL1, CFLAR, CGA, CHAF1B, CNOT8, CNTN5, COG7, COLQ, COMMD8, CPLANE1, CPOX, CRLF2, CXCL6,
DAP3, DCAF17, DDO, DDX28, DDX31, DENND2A, DGCR11, DHFR, DISC1, DNAJA4, DNAJB12, DNASE2B, DOCK5, DOCK9, DUSP21, DZIP3, ECI1, EEF2KMT, EPCIP, EPHX2, EXOSC9, FAM90A1, FANCA, FGF17, FGF22,
FNTB, FOXB1, GABRB1, GABRQ, GAPDH, GAS8-AS1, GH2, GHRHR, GHSR, GKN1, GLP1R, GLP2R, GMEB1, GMNN, GNL3LP1, GPR161, GPR37L1, GPR50, GPR85, GRK2, GRK6, GRM7, GSN-AS1, GUCY1B2, HEATR6,
HESX1, HOXA10, HPX, HS6ST1, HSF1, HSPA14, HTR1A, HTR4, HYMAI, IFNA16, IFNA4, IFT122, IFT38, IKZF4, IL12RB1, IL16, INCENP, INHA, IQCK, IRF5, ITIH3, JAM2, KAT8, KAZN, KCNB2,
KCNE1, KCNH1, KCNJ9, KCNQ1DN, KEL, KIF17, KISS1, KLHL11, KPNA6, KRT33B, KRTAP4-7, LAS1L, LBP, LENEP, LGALS13, LHX6, LILRB1, LILRP2, LIME1, LINC00339, LINS1, LOC100131825, LOC100505960, LPCAT1, LRIT1,
LRRC36, LUZP1, LUZP4, MAGEL2, MAP2K4, MAP2K5, MASP1, MBP, MCM5, MCM6, METTL2B, MGC2752, MICALL1, MPP2, MSRA, MTNR1A, MXD3, NCKIPSD, NDUFAF5, NF2, NFKBIB, NFKBIE, NMRK2, NPR3, NR1D2,
OCM2, OR10C1, OR2B6, OR2H1, OR7A17, OSBPL1A, PAGR1, PAPPA2, PAQR4, PCDH8, PCDHA2, PCDHGA11, PDCD1LG2, PDCD5, PDE6H, PDGFB, PDHA2, PFKFB4, PGP, PHF20L1, PIP5K1A, PLA2G2E, PLA2G3, PLBD1, PLSCR2,
POLR2C, POLR3C, POLR3E, POTEKP, POU5F1B, PPIL2, PPP1R37, PPP2R2B, PRDM8, PRKAA2, PRKCQ, PRSS53, PTH1R, PTK2B, PTPN21, PUS1, QTMAN, RAB11FIP3, RAD54L2, RANGAP1, RBM28, RBM48, REN, RHPN1-AS1, RIC8A,
RNF40, RO60, ROR2, RPL23AP32, RPL6, RRP9, RSU1, RXRB, SAFB, SAMD4A, SBNO2, SCNN1D, SEMA4A, SEMA5A, SEZ6L, SHFL, SIX2, SKP2, SLC18A1, SLC24A1, SLC25A1, SMPD2, SNCB, SNED1, SNTB2,
SNX1, SORBS3, SPAG11A, SPAM1, SPDL1, SREBF2, SRGAP2, SSX3, ST8SIA3, STOML1, SYDE1, SYT17, TAB1, TACR2, TAF6L, TBX1, TCEA2, TCF7L2, TCP11L1, THPO, TINF2, TKFC, TMA16, TMEM209, TNFRSF9,
TPT1P8, TRAF1, TRMT1, TSEN2, TTLL1, TUBA1B, TUBG2, UBASH3A, UBE2M, UBE2O, UQCRC2, USP13, USP25, VHL, VKORC1, WWC2, XPO6, ZBTB20, ZCWPW1, ZFHX2, ZFR2, ZNF22, ZNF749, ZSCAN12, ZYX

Down-regulated or lower (300):
ABCB9, ABCC9, ADAMTS20, ADRA1A, AGRN, AKAP5, ALPG, AMBN, AMFR, AMOT, AMT, ANXA2, ARHGEF5, ARL15, ASF1A, ASS1, ATG10, ATG7, ATOX1, ATP10B, ATP11A, ATP6V0B, AVL9, BABAM2, BBLN,
BCL2L14, BICD2, BPESC1, BSDC1, BTBD7, BTK, BTNL3, C5AR2, CALCR, CAVIN2, CCDC134, CCDC40, CCDC7, CCK, CCKAR, CDC42EP4, CDH15, CDK13, CDSN, CDY1, CELSR1, CERNA1, CHMP1B, CHRNB3, CIAPIN1,
CLCN6, CLK4, CNTNAP2, COL8A1, CPLANE2, CRKL, CSNK2B, CSRP1, CT62, CUZD1, CYP39A1, DES, DGKQ, DOP1A, DPM1, DUSP26, DVL3, DYNC1LI1, ENDOU, ENOX2, ENTREP2, ERICH1, FABP2, FAM135A, FAM3A,
FASLG, FBXL4, FBXO4, FCMR, FEV, FLJ11292, GALNT8, GJA9, GLRA3, GLS2, GMEB2, GP5, GPC4, GPD2, GPR31, GPR75, GRIK5, GSTCD, H2AP, HCG4B, HCN4, HDAC4, HGFAC, HLCS, HMOX2,
HOXB3, HPS4, HSPA8, HTR1F, HTRA1, HUS1, IDH1, IDS, IFNA5, IL2RB, IL36G, IMPDH1, ITGA5, ITGAM, JAKMIP2, KBTBD2, KCNAB1, KCNK7, KDM1A, KHNYN, KIAA0485, KIF13A, KIF25, KNL1, KPNA1,
KRT35, KRTAP1-1, KRTAP9-9, LEF1, LGI1, LIMS1, LINC01711, LLPH, LMF1, LMTK2, LOC157562, LOC646934, LOC730227, LOC79999, LRRC14, LSM5, LY6G6C, LYPD1, LYPLA2P1, MAGEB3, MAP7D1, MAPK14, MARCHF8, MEA1, MED13,
MED24, METTL3, MGC4859, MIA2, MILR1, MON2, MROH9, MYL3, MYO7B, MYOG, NAIP, NDUFAF4, NDUFB2, NDUFB4, NFKBIA, NGDN, NIPA2, NOL9, NTHL1, NTN3, OMD, OR3A1, OSBPL10, OTUB2, P2RX1,
PAAF1, PCDHA5, PDE10A, PDE3A, PDGFD, PDGFRB, PEX7, PFDN1, PIK3C2G, PIN4, PIWIL1, PLEKHM1, PLN, PNLIPRP1, POMP, POU2F3, POU3F4, PPEF2, PPY2P, PRDM9, PRF1, PRKCI, PRMT2, PRPF3, PRPH2,
PSD4, PSG9, PSMA2, PTENP1, PTPRO, RABGAP1, RAD21L1, RAI2, RAP2B, RCVRN, REG1B, RERE, RHCG, RIMS3, RMND5B, RND2, RPL18, RPL39, RPLP2, RPS13, RPS16, RPS20, RPS27, RPS28, RPSA,
RSAD2, S100P, SAYSD1, SCIN, SCN7A, SCRN3, SFRP5, SH2D3C, SLC14A2, SLC16A10, SLC22A14, SLC25A14, SLC25A5, SLC35B1, SLC35F6, SMG7, SMPD1, SMPD3, SNRNP25, SOCS5, SOX17, SOX3, SP2, SPATA2, SPEN,
SPIN2A, SPTLC2, SSBP1, ST20, ST8SIA4, STAU2, TARDBP, TBL1Y, TCEAL1, TCL6, TEDAR, TFB1M, TFPT, THAP11, TLE1, TM9SF1, TMC7, TMEM127, TMEM212, TMEM40, TMX4, TNK2, TNPO2, TNR, TRANK1,
TRIM32, TRIT1, TSPYL1, TSSK1B, TTC13, TYK2, ULBP1, URGCP, USP21, USP32, UST, VEGFC, VENTXP1, VSX1, WDR45, WDR7, WNK1, WNT6, XPO4, YIPF6, ZDHHC13, ZNF234, ZNF280B, ZNF432, ZNF638
